Set: 8Hr Lps-Stimulated Ch25H-Deficient Lxrab GSE58993 1
Species: Mus musculus
Database: Enrichr library RNAseq Automatic GEO Signatures Mouse
Study: GSE58993
Set type: genes differentially expressed between conditions of a GEO RNA-seq study

Up-regulated or higher (249):
2310033P09Rik, Abcd1, Acp5, Ado, Ahnak2, AI413582, Aif1, Apoc2, Apoe, Arg1, Arl11, Arrb1, Arrb2, Art2a, Asah2, Asap1, B230219D22Rik, C1qa, C1qb, C1qc, C5ar1, Calhm2, Ccl8, Ccr1, Ccr3,
Cd200r1, Cd300e, Cd300lb, Cd33, Cd52, Cd74, Celf2, Cited2, Clec4a1, Clec4a2, Clec4a3, Clec5a, Cpne8, Crip1, Cst7, Ctdsp2, Cxcl11, Cyb5b, Cyria, Cysltr1, Dapp1, Ddhd1, Depdc7, Dok2, Dpep2,
Dse, Dusp7, Dynlt1f, Dyrk2, Ecm1, Egln3, Entpd1, Entpd4, Entpd4b, Erdr1x, F13a1, Fcer1g, Fcgr4, Fcgrt, Fgd2, Fgl2, Filip1l, Foxn2, Fpr1, Frmd4b, Fxyd2, Fzd1, Gbp11, Gdf3, Gm10780,
GM14548, Gm15931, Gm16867, Gm20605, Gm21451, Gm21742, Gm21748, GM21860, GM21967, Gm2a, Gm4459, Gm5073, Gm5150, Gm7541, Gng12, Gpr141, Gpr18, Gpr31b, Gpr35, Gpr65, Gpx3, H1f0, H2-Aa, H2-Ab1, H2-DMa,
H2-DMb1, H2-Eb1, H2-M2, H2ac18, Htr1b, Hvcn1, I830077J02Rik, Icosl, Ide, Ifitm2, Ifitm6, Ifngr1, Il6ra, Klf3, Klf7, Klk1b11, Klk1b22, Lair1, Ldlr, Limd2, Loxl2, Lrmda, Lst1, Ly6a, Ly6i,
Ly86, Ly96, Mafb, Mapk14, Marchf1, Marcks, Mef2c, Mertk, Mgst1, Mid1, Mid1-ps1, Mif, Mmp12, Mmp8, Mocs1, Ms4a14, Ms4a4a, Ms4a7, mt-Nd3, Mtss1, Nanp, Napsa, Ndst1, Ndst2, Nfatc2,
Nhsl2, Ninj1, Nipsnap2, Nop10, Npepl1, Nrros, Nsmaf, Orai1, Orai2, P2ry13, P2ry14, Pacsin2, Pepd, Pgap1, Pik3cg, Pik3r6, Pilra, Pilrb1, Pilrb2, Pira1, Pira13, Pira2, Pak1, Pld4, Pltp,
Ppdpf, Ppt2, Psenen, Ptpro, Tns1, Pycard, Rab7b, Rasgrp1, Rbl2, RP24-176A1.3, Rpl39l, Rps27a-ps3, Rps6ka5, Selenop, Selp, Sema4a, Serpinb8, Sh2b3, Sh3bgrl2, Sh3bp1, Shld1, Siglece, Sirpb1a, Sirpb1b, Sirpb1c, Slamf8,
Slamf9, Slc1a2, Slc25a10, Slc29a3, Slc31a2, Slc35c1, Slc43a2, Slc44a1, Slc6a12, Slc7a7, Sorl1, Srebf2, Srgap2, Stra6l, Tagap, Tasl, Tasl2, Tbc1d2b, Tcf7l2, Tcp11l1, Tgfbr2, Thada, Tifab, Tlr1, Tlr13,
Tlr4, Tlr9, Tmem131, Tmem176a, Tmem176b, Tmem267, Tmem268, Tnfaip2, Tnfaip8l2, Tnfrsf9, Tnfsf8, Trf, Trib1, Trim36, Trps1, Tsen34, Txnip, Unc5c, Wipf1, Wwc2, Zfp263, Zfp414, Zfp658

Down-regulated or lower (250):
Abcg1, Ap1s3, Aqp9, Arg2, Arhgef6, Arl5b, Asns, Aspm, Atad1, Atosa, Azin1, Bdp1, Brca1, Btla, Bub1, Camk2b, Casz1, Catsperg1, Ccl2, Ccl22, Ccl3, Ccl4, Ccnb1, Ccnb2, Ccnf,
Ccr2, Ccr7, Cd59a, Cd5l, Cenpf, Cep85, Cfap210, Chac1, Chd9, Chordc1, Cimip2a, Ckap2l, Ckb, Clk1, Cnbd2, Col4a5, Comt, Csf3, Csprs, Csrnp1, Csta2, Ctla2a, Ctnnd2, Cul4b, Cxcl1,
Cxcl2, Cyth3, Ddit4, Defb52, Denr, Cit, Dhfr, Diaph3, Dnaja1, Dnajb4, Dot1l, Dpy19l3, Draxin, Dusp10, Dusp4, Edn1, Eif3e, Epb41l3, Errfi1, Etfrf1, Ezr, F3, F830016B08Rik, Fabp7, Fam177a2,
Fbxl5, Fbxo30, Filip1, Flt1, Folr2, Fosl1, Fst, Fuca2, Fundc2, Fzd7, Gclc, Gdf15, Gem, Gfpt1, Gja1, Glis3, Gm11427, Gm12112, Gm14845, Gm15542, Gm19087, Gm26920, Gm28438, Gm29013, Gm43064,
Gm7592, Gm7609, Gm8818, Gm9531, Gramd1a, Grap, Gvin-ps4, Haus3, Hcar2, Hivep3, Hp, Hpf1, Hpn, Hspa1a, Hspa1b, Hspa4l, Hsph1, Htra4, Id1, Ier3, Ifi30, Ifit1bl2, Ifrd1, Il10, Il12b,
Il17ra, Il19, Il1a, IL1F9, Il36a, Il4i1, Il6, Impact, Inhba, Irs2, Ivd, Jade1, Kctd14, Kif23, Kif3a, Kntc1, L1cam, Lmna, Lrp8, Ly75, Madd, Me3, Micall1, Miga1, Mllt11,
Msantd3, Mylip, Nabp1, Nfkbiz, Nnt, Nos2, Noxred1, Nr1h2, Nr1h3, Nrap, Ntng2, Odc1, Osm, Oxct1, Paf1, Pdcd10, Pde5a, Pdgfa, Pdgfb, Phlda1, Phospho2, Pi4k2b, Plac8, Plagl1, Plcxd2,
Plk2, Pmaip1, Pnpt1, Ppid, Procr, Prr11, Prrg4, Ptges3, Ptgr1, Ptgs2, Ptx3, Rai14, Rapgef5, Rbmx, Rcan1, Rcn1, Rhob, Zfp36, Rpl22l1, Rtn1, S100a8, Samd11, Sars1, Cd36, Scd1, Scd2,
Sell, Serpina3f, Serpina3g, Serpinb1a, Spic, Serpine1, Slamf1, Slc16a1, Slc25a46, Slc26a4, Slc38a1, Slc38a2, Slc7a11, Slco4a1, Slpi, Smc5, Smndc1, Sp140l1, Spdl1, Spred3, Sqstm1, Srsf1, Steap4, Stmn1, Tent5c,
Tiparp, Tma16, Tmem181b-ps, Tmem68, Tmt1a, Tmx4, Tnfaip8, Top2a, Trib3, Tuba1a, U90926, Ube2c, Utp14b, Vmn1r65, Wdfy1, Wdr72, Xlr3b, Zc3hav1l, Zdhhc2, Zfand5, Zfp558, Zfp708, Zfp811, Zup1
